Gene set: CRCGN014_HEPG2_3H:O22
Species: Homo sapiens
Database: Harmonizome dataset Carcinogenome Chemical Perturbation Carcinogenicity Signatures
Description: vinyl toluene 39.6 um perturbation at 3 h in HEPG2 (Carcinogenome)
Set type: small molecule perturbation
Association: gene-small molecule perturbation associations by differential expression of gene following small molecule perturbation
Measurement: gene expression by L1000 assay

Increased expression (45):
CBR3 ZNF589 E2F2 ABCC5 ADRB2 HERC6 PPARG INPP4B CASP2 VGLL4 HOXA10 PEX11A KDM5A SIRT3 GATA3 SKIC8 MOK PSMB8 PLSCR3 TREM1 TIAM1 SFTPB CCP110 GATC FOXRED2
GPC3 APOA2 SNAP25 TFG SGSH SERPIND1 ARHGEF40 APOA1 SKIC2 MFAP2 SERPINC1 FIS1 PHKA1 APOM RFC5 CHEK2 PPP4C MSX1 GAMT LARS2

Decreased expression (36):
- PCNA (proliferating cell nuclear antigen)
- POLR2I (RNA polymerase II subunit I)
- GADD45A (growth arrest and DNA damage inducible alpha)
- MRPS2 (mitochondrial ribosomal protein S2)
- DSG2 (desmoglein 2)
- LDHD (lactate dehydrogenase D)
- SLC7A5 (solute carrier family 7 member 5)
- ADI1 (acireductone dioxygenase 1)
- ZNF586 (zinc finger protein 586)
- NRIP1 (nuclear receptor interacting protein 1)
- PLCB3 (phospholipase C beta 3)
- CHMP4B (charged multivesicular body protein 4B)
- TXNDC9 (thioredoxin domain containing 9)
- LEPROTL1 (leptin receptor overlapping transcript like 1)
- THAP1 (THAP domain containing 1)
- CSK (C-terminal Src kinase)
- TBCB (tubulin folding cofactor B)
- COX6B1 (cytochrome c oxidase subunit 6B1)
- MTFR1 (mitochondrial fission regulator 1)
- WDR7 (WD repeat domain 7)
- TSKU (tsukushi, small leucine rich proteoglycan)
- SRD5A2 (steroid 5 alpha-reductase 2)
- GBA3 (glucosylceramidase beta 3 (gene/pseudogene))
- SNX11 (sorting nexin 11)
- STX8 (syntaxin 8)
- SIPA1L3 (signal induced proliferation associated 1 like 3)
- RASAL2 (RAS protein activator like 2)
- NTS (neurotensin)
- NUSAP1 (nucleolar and spindle associated protein 1)
- EIF2B3 (eukaryotic translation initiation factor 2B subunit gamma)
- MKKS (MKKS centrosomal shuttling protein)
- LRFN3 (leucine rich repeat and fibronectin type III domain containing 3)
- MVP (major vault protein)
- DDRGK1 (DDRGK domain containing 1)
- TBC1D31 (TBC1 domain family member 31)
- WDR62 (WD repeat domain 62)
